Stavudine-1120 uM in DMSO-Rat-Primary rat hepatocytes-0.67d
Rattus norvegicus, Enrichr library DrugMatrix

Set type: genes differentially expressed in rat or human cells and tissues after a compound
Resource: https://ntp.niehs.nih.gov/drugmatrix/

Up-regulated or higher (301):
Akr7a3, P4hb, Dohh, Slc31a2, Tubb4b, Ube2f, Atg101, Herpud1, Zfp36l1, Zfp410, Mapk6, Rab6a, Nsun2, Rbbp6, Serp1, Cacul1, Tes, Ttc1, Rnf10, Hspb8, Ppp3ca, Kctd9, Gstp1, Trir, Gdi2,
Gc, Rheb, Oser1, Hbs1l, Lcn2, Eif4g2, Btbd10, Prps1, Rras2, Ccn2, Afg3l2, Hmga2, Nifk, Fbxw11, Med10, Eif4a1, Eif2s1, Rac1, Sigmar1, Gpat4, Adm, Nop58, Litaf, Rab11a, Top1,
Dynll1, Mcl1, LOC682398, Arf4, Rpl10, Pnpla2, Rnps1, Atp5f1d, Calm2, Psmc4, Fkbp1a, Tmem222, Cxcl1, Gar1, Ybx1, Eef1e1, Sec22b, Pelo, Ube2g2, Adprs, Atosb, Nploc4, Degs1, Atp1b3, Jun,
Tmed2, Ldha, Pnrc2, Snw1, Rybp, Rtcb, Fam111a, Gnb1, Tjp2, Tpm4, Rab5if, Ugdh, S100a10, Tcp1, Tars1, Kansl2, Pdia4, Nup153, Cfl1, Jpt2, Fxr2, Arl8b, Wdr77, Adss2, Bzw1,
Hnrnpa1, Mfge8, Gspt1, Brd2, Rab5a, Arhgap21, Mgst1, Pdrg1, Rack1, Eef1b2, Ywhag, Dnttip2, Baz1a, Myc, Dusp5, Gadd45a, Tnfrsf12a, Ephx1, Slc3a2, LOC685548, Nit1, Pmm2, Psmc2, Hspa8, Ntmt1,
Dazap1, Gemin6, Prdx1, Cox5a, Eif5b-ps1, Pitpnb, Ptgr1, Hnrnpf, Tatdn2, Tsen15, Ppm1a, Fth1, Timcc, Abcc2, Tprg1l, Rbm8a, Taldo1, Snrpb, Phb2, Isg20l1, Srsf11, Psmb3, Smad4, Dnajc3, Wdr12,
Psma6, Chordc1, Impact, Tmem43, Bag2, Uso1, Btg3, Slc48a1, Sertad2, Pvr, Trim28, Cnot9, Psmd2, Plrg1, Itgb1, Ifrd1, Ube2j2, Tuba1b, Vdac2, Ipo7, Pgrmc1, Lrrfip2, Ndel1, Fat1, Psmd3,
Cdv3l1, Psmd5, Cdc42, Yrdc, Ddx27, Plk2, Tomm20, Fosl1, Popdc2, Sertad1, Pum3, Abhd2, Gsr, Guk1, Eif4e, Puf60, Psmd11, Nr0b2, Clp1, LOC120102456, Usp38, Arih1, Cdkn1a, Ppp1r15a, Alb,
Crem, Hmox1, Txnrd1, Trim27, Terf2ip, Rps6, Odc1, Nqo1, Kmt5a, Gclm, Sft2d1, Kdelr2, C17h6orf62-ps1, Pole4, Usp14, Gpbp1, Canx, Zfyve1, Ube2z, Slc25a3, Cacybp, Gnai3, Rab11fip5, Arl5a, Kti12,
Hspa5, Sms, Ap2m1, Lyar, Ppa1, Larp4b, Smim7, Orai1, Vangl1, Osgin1, Timm10, Map2k1, Abi1, Srxn1, Zfp598, Zwint, Sae1, Ubald1, Tagln, Cycs, Tmem39a, Etf1, Akap17a, Ube2b, Rpl39,
RGD1563521, Slc35f5, Ddx21, Npm1, Cdipt, Bag3, Avpr1a, Ammecr1l, Ybx3, Psma1, Ppm1b, Acsl4, Tmem41a, Txnl4b, Azi2, Sdcbp, Cul3, Psma5, Eif5, Eef1g, Aldh3a2, Ranbp9, Phlda3, Psma2, Ankrd13c,
Abcf1, Blzf1, Ciapin1, Akr1a1, Cldnd1, Ccng1, Dnaja2, Dnajb9, Ppp2cb, Slc38a2, Ubqln1, Atf3, Nap1l4, Ran, Rbm10, Smad5, Rad23b, Rps15, Copb2, Acbd3, Rassf1, Arl6ip5, Cdr2, Ppp1cb, Dot1l,
Rnf19a

Down-regulated or lower (299):
Ndufaf8, Reln, Itih3, Rrp7a, Sod2, Mal2, Nr2f6, Ube2l6, Samm50, C9, Rpl23, Tspan3, Rpl12, Lgals3, Rab29, Cyp2c6, Rhoc, Manba, Nupr1, Pigr, Plin3, Serpina3n, Tmem150a, Wbp2, Hsd3b7,
Adh1c, Eif4e2, C1s, Ndufb8, Insig2, Gda, Cideb, Prph, Msrb1, Use1, Serping1, Cebpd, Uap1l1, Hmgn1, Gpm6a, Acad8, Sorbs1, Mtarc2, Pold4, Bkgd, Slc4a4, Abcb11, Gstt3, Pgk1, Slc22a18,
Acaa2, Dio3, Shfl, Slc22a1, Cnppd1, Rras, Tmem256, Asgr1, Dgat2, Ppp1r14a, Acadl, Naxe, Etfb, Tmem147, Nlgn2, Cmbl, Bnip3l, Vps9d1, Dcakd, Mrps33, Slc25a10, Cyp2e1, Dsp, Fkbp11, Atp6ap2,
Vegfa, Sh3bgr, Tmem14c, Psmb10, Ca3, Psme1, Fgb, Ndufa3, Tmem176a, C4bpa, Upb1, Septin9, Skap2, Sft2d2, Mgat4b, Tmem223, Rps20, RGD1564906, Sdhb, Khk, Lamtor2, Lamp2, Hrg, Cavin3, Rbbp7,
Mrpl17, Itm2c, Glul, Pdlim1, Ufsp2, Tsen34, Apoa5, Adtrp, Mrpl16, Rps10, Tgm2, Ttn, Mcee, Rps17, Rnf128, Nfe2l2, Mif, Cyp3a18, Znrf1, Thap3, Nme2, Rbis, Armc10, Selenow, Hcfc1r1,
Ctsl, Irf7, Pdia3, C5h1orf174, G0s2, Urah, F10, Mst1, Cd1d1, Dnpep, Casp4, Babam2, Timm13, Egln3, Tmpo, Nudt18, Dram2, Tmem183a, Xylb, Acadvl, Slc40a1, Agrn, Pmpca, Slc2a2, Selenof,
Sult1a1, Serpina10, Spp2, Serpinb9, Selenbp1, Cd63, Cyp26b1, Ldhal1, Pkdcc, Psmc1, Wbp1l, Hmg20b, Baat, Swi5, Irf2bpl, Nedd4, Wfdc2, Srd5a1, Lamp1, C4bpb, Kpna3, Itih4, Ppfibp1, Gadd45gip1, Ugp2,
Bri3, Pts, Gstm1, Arhgap8, Cyp2c22, HSD3B, Rarres2, Enpp3, Skic8, Urod, Tmed7, Pcbp1, Yipf1, Slc39a4, Usp18, Tm4sf4, Tmed9, Depp1, Vmp1, Lyplal1, Cd302, Gldc, Slc17a5, Rtl8a, Psme2,
Cxcl9, Apoa1, Esd, Rnase4, Cxxc5, Atp5mc3, Clu, Ebpl, Palm2akap2, Nipsnap1, Alcam, Pah, Vdac3, Psmb9, Creg1, Bcap31, Cyp1a2, Tmem205, Zfand6, C3, Ninj1, RGD1561181, Apoc1, Apoa2, Adi1,
Cxcl11, Sc5d, Rbp1, Pon2, Cp, Rab17, C13h1orf115, Gbe1, Gsta2, Lage3, Nrep, Serpina3c, Tmt1a, Cyb5a, Tomm22, Nipsnap3a, Shmt2, Hadh, Gtf2h5, Bola1, Rpl6, Rps8, Dnase2b, F5, Hmgn3,
Hsd17b6, Rnls, Gars1, Pacc1, Acaa1b, Cdh1, Cnp, Cdh17, Comt, Cops6, Cd14, Gmppa, Fam162a, C1qbp, Stap2, Rps3a, Btbd2, Acp2, LOC120101643, C2, Mgmt, Mrfap1, Apoe, Fads1, Fbxo7,
Selenop, Pyroxd2, Ccl2, Selenoh, Lhpp, Rpl10a, Churc1, Echdc2, Furin, Tmem50a, Tagln2, Cdo1, Gamt, Cnn3, LOC100910973, Pgap6, Rab38, C18h18orf32, St3gal6, Mrps35, Pnp, Nrbp2, Nme3, Snrpel1
